Organism: Homo sapiens
Source: Enrichr library LINCS L1000 Chem Pert
Set type: genes differentially expressed after treatment with a drug or compound
Resource: https://clue.io/

Up-regulated or higher (205):
B4GALNT1, ZWINT, FOXO1, ARSD, HNRNPH3, ASB6, XBP1, GYS1, CREB3L1, CASC3, BCL2L13, EIF4E, AVIL, GTF2H2B, CDC27, DMD, ANKRA2, PGRMC1, RASGRF1, UBE2C, FHL5, AP2B1, BCL10, NOL3, ACTG1,
NOSIP, AIRIM, ITM2B, DIPK2B, APOA1, APOE, MAPRE3, PLPBP, IL21R, ASF1B, DCTD, STXBP1, UBQLN2, USP14, DCAF11, AP2S1, CDC40, OR2B2, CDK13, P4HTM, AQP1, APOOL, HEATR1, AGA, HNF4G,
ALDH3A1, DNAI2, DHRS7, KIF18B, AP1M2, EPRS1, TCOF1, ZNF813, ADAM20, GFAP, SYTL2, CERS4, EMC7, HEMK1, EIF4E2, ASXL2, IL15, CEP83, ACOX1, BMP7, DDIT4, IGKC, CD84, NOS3, ABLIM1,
ANXA11, FMO3, ASGR2, BRCA2, QPCTL, ARIH1, DDB2, ITGB3BP, CCHCR1, DERA, EPB41L3, PGGT1B, GGTLC1, ZNF814, DPT, GTPBP8, STAT3, HLF, HEBP1, SND1-IT1, CHMP4A, ARL6IP1, ATF1, CFH, CHI3L1,
NTRK2, CAPZA2, DNASE1L2, NOTCH1, DNASE1L1, TACC2, KRT5, APOC4, EDEM3, ALDH1L1, PYY, PHKB, KIRREL1, CLDN7, ATXN2L, STK10, CDC20, ADRA1A, CHMP1B, GART, HADHB, HDAC6, NOP14-AS1, EIF4EBP2, ATP1A1,
TIMP3, JAK3, CCL25, JPT2, ATXN10, NR1H2, ARG2, B4GALT4, ZNF287, ZXDB, EED, GP9, SYK, ZNF816, HAB1, AKR1C3, BCLAF1, ARPC2, FAM50B, ATG9A, FAM53C, FGFR2, HLTF, DDX28, TAF4,
FZD3, ZXDC, CD58, ARHGEF3, ADCYAP1, METTL16, FOXC2, CARMIL1, GOLGA8A, FN1, HMX1, IGHM, TMEM50A, ESR1, GPR22, GGT1, CARD8, DICER1, DGCR6L, CAT, AGO2, ASB1, AZIN1, TUBB6, HRAS,
KCND3, ARL4A, OAT, DLEC1, CCR9, GALNT3, ENTPD4, SLC26A1, EXOSC5, AURKA, KHSRP, APOO, NUP214, PTPRF, DYRK2, ELAVL2, VWA7, RAD51C, RAP1GAP, ARID5B, ARMC6, HADHA, PTK2B, OR7A5, BCKDK,
FAIM, ENC1, BFSP2, ACO1, TMEM97

Down-regulated or lower (151):
MUC1 KIF22 FUBP1 COPE EPS8L2 CD47 ASS1 ADCK2 SNHG20 ID3 GSTA1 ASB1 TBP ACAA2 MIR9-1HG CFP GABRR2 ADAM17 GFI1B IGFALS XK ABCC6 SEC63 EIF4G1 FGF18
GPATCH3 BTN3A1 CDKL5 DNPH1 CDH4 ARHGAP33 ELF4 DBP TMED10 ANKRD27 PPP1R15A SOX11 NUS1P3 ITGB5 AKTIP AKR1C1 KHDRBS3 ATP2B1 BBLN AOX1 ARHGAP1 CES1 CD84 ARHGEF40 COMT
DKK3 HESX1 PUF60 KBTBD11 ABCC8 ADM CAPRIN1 ATP5PD GRIN1 EFHD1 SMNDC1 HBB ASB9 HROB CAPNS1 CTAG2 ATP5MJ ID4 CREBBP TSLIG2 CNTFR COL5A1 GATD3 HAVCR1 DPY19L2P2
BABAM2 CSF1 ENOPH1 GPR25 NPEPL1 DYNC1LI2 CDH18 PHKG2 ADK CREM SPDL1 CSNK1G1 RREB1 RPN1 CD86 EIF2B3 ARHGDIB ZC2HC1C H2AZ2 MFNG TMPRSS3 CAND2 TEFM EID1 CTTN
CASP10 DAXX RPA1 GNG5 OR10J1 ARHGEF17 BCAT2 CFAP298 DEFB1 H2BC5 KLK13 CLEC7A CENPE PRR5 GTF2A1 OXCT1 COPZ1 DDR1 EYA2 HAX1 GMIP CNOT7 KNOP1 TIMM17B RECK
BAD COL4A6 ACTL8 PPWD1 DDR2 NPR2 PKLR APPBP2 APAF1 LGR4 C2CD2 REEP4 GM2A CACNB1 STAT5B GTF2E2 CALM1 DTNA PLK1 MYL9 EGFR DENR YKT6 LSR FRZB
EIF5A

Set: CPC004 HA1E 6H-amsacrine-10.0
